Gene set: DNM1
Species: Homo sapiens
Database: Enrichr library LINCS L1000 CRISPR KO Consensus Sigs
Set type: genes differentially expressed after knockdown, knockout, mutation or overexpression of the named gene
Resource: https://maayanlab.cloud/sigcom-lincs/#/Download

Up-regulated or higher (241):
UPP1, DLC1, SEPHS2, RUBCN, SLC7A5, ABLIM1, IFI27, CASP10, SYNPO, THBD, STC2, SLC2A1, MS4A1, MYOF, CCP110, IFIH1, INPP4B, ALCAM, COQ8A, SERPINB9, CD38, FGFR2, NGRN, RRAGD, TMBIM1,
CFB, CEMIP2, LYPLA1, KLK11, NAT1, CTSH, HERC5, ENTPD1, CXCL13, IRF9, WBP2, IFIT5, KDM5D, LAMP3, TRIB3, CEACAM1, RAB8A, AIM2, LUC7L3, SPTAN1, CKS2, DUOX2, LGALS2, ITPKB, TPD52L1,
ATF3, MALT1, HK2, MX1, ITGA4, LY96, IFIT2, IRF7, NRCAM, PLS3, EAF2, SLC7A8, BAG3, HSPB8, CHI3L2, RFX5, MLLT11, ATP6V0B, NUPR1, HOXB2, ADGRG2, MRPL18, SSX1, JMJD6, ADIRF,
GATM, RRAGC, RND3, SNAP23, CSRP2, JCHAIN, DNAJA3, CDCA4, HSPB1, PLIN2, IFIT3, YWHAE, HSPH1, TM4SF1, MARF1, ST6GALNAC2, RTP4, ISG15, CARMIL1, RSL1D1, CALCOCO2, NIT1, PDCD4, MVP, MAGEA1,
PLA1A, CAMSAP2, MLLT3, SORD, EGR1, RALBP1, TPST2, PRAME, ISG20, IRF6, GLOD4, SULT1C2, GSTO1, UTP14A, CD40, DDR2, IFIT1, GPNMB, CHP1, IL6ST, BBX, CDH19, SYNM, DUSP5, OAS2,
LY75, SPTBN1, KLF5, NSG1, IL32, USP18, STN1, SEZ6L2, IFI44, BEX4, EIF3M, CXCL10, SNX11, DDX3Y, IRS1, SPR, CAV1, LEF1, PPP1R3C, HDAC9, PLVAP, TNS1, GPRC5A, LGALS1, TPD52,
RHBDF1, HSPE1, HMGCS2, HERC6, ANXA3, TRIM8, CRYAB, BTG2, CEACAM7, EIF1AY, NFE2L1, BEX1, RELB, IFI44L, SWAP70, ACTB, STEAP1, SELL, TENT5A, SOCS1, MAGEA6, LMO2, HPGD, HSPA1A, ESRP1,
WBP1L, MT1X, RNF144A, NMI, CDC42SE1, PLA2G2A, MALL, ESR1, MX2, ITSN2, MAGEA3, IL13RA2, BIRC3, FRZB, SP110, TMEM243, POU2AF1, ELF1, TFB2M, RHOB, GADD45A, STAT1, GAPDH, CYP4B1, ADM,
CCL19, SCUBE2, AMOTL2, IFI35, CDV3, ADRA2A, TFDP2, FXR1, TIPARP, ATP6V1C1, OAS1, ZBTB38, KLK10, RBM34, RAPGEF2, RAB29, MAGEA12, EGLN1, CXCL11, CFH, HOXB7, EIF3J, MRPS30, SLC30A1, CYB5R1,
RSAD2, IFI6, ASNS, LGALS3BP, HHEX, ZBED2, NBR1, RRAS, CRIP1, SP100, MAGEA4, HEATR1, ZNF652, DERA, OAS3, RIOK3

Down-regulated or lower (246):
CSNK1E, SLC22A4, CX3CL1, CALML5, DHCR7, PKIG, ADO, TMEM231, FOXC1, TRMT5, PTN, SFTPB, S100A7, TUSC3, CDC45, RMI1, NMU, PRTN3, AQP4, SFTPA2, ASRGL1, PLXNA1, CRYL1, SMARCD3, GNB2,
CCL18, ZNF331, CACNA1D, ABCG1, XK, GDPD5, TMX4, RNF130, LGR5, TLE4, NR2F1, SPTSSA, TPI1, SEC16A, RBP4, MIPEP, CRNKL1, ATP2A2, ABCA2, IL17RB, ZCCHC24, PTPRN2, AGPAT2, VOPP1, LOXL1,
GINS2, TFDP1, ANKRD36, DEGS1, SCARB1, HAUS7, PLXNB1, TLR4, THBS2, TTC38, PTGIS, TNFRSF11B, ASPH, MCM5, PLLP, RXRA, CREG1, DHFR, APBA2, SPON1, TFPI, ADORA2B, TOR1A, OLR1, GALNT11,
DCLK1, INHBA, GMDS, AZU1, CST7, SELENOP, DDAH1, NRP1, DUSP2, NRGN, KIF1B, GLB1L2, TSPOAP1, KIF15, TUBB4B, CDT1, KRT7, B4GALT5, TMSB15A, VCAN, NSMF, ADAMTS5, SLC6A1, EMX2, EREG,
GINS1, IFRD2, SPOCK2, LRP3, CDKN1B, TBL1X, MAL, POSTN, TOX3, RARRES1, MUC5AC, KRT17, FGB, EPCAM, RALGDS, SLC1A3, TRIB2, AKR7A3, TCF25, PRDX2, FARP1, CPVL, AP3M2, IRX5, MED24,
CYTL1, KIF20A, SMC1A, CRY1, HAL, FGG, PTPRD, HEPH, MXRA5, KIF1A, LIMCH1, TFF3, COL1A2, COPS7A, CCND2, PAPSS2, TNC, LCP2, GRB7, FST, CX3CR1, MICU2, PFKL, TBC1D31, NTS,
CAMK2B, FECH, TRAP1, SNCA, BASP1, PNMA2, MRPS2, TAGLN, SLC23A2, ALDH4A1, GOLGA8A, SPA17, GNAS, ACTA2, SLC47A1, ICMT, FAM216A, SERPINB6, GNAQ, MLEC, PRR7, PCNA, SRGN, HS3ST2, ENDOG,
CAPN15, SOX11, GRK2, TSPAN12, SCNN1A, CSPG5, KBTBD11, CXCL12, HSDL2, RBPJ, PXDN, OLIG2, CFD, P3H2, PLAT, SH3GLB2, IFITM3, CLDN10, ACAD8, CDH6, DGKZ, RFC5, NBEAL2, SIRT3, C1QTNF3,
FOXG1, SNRPB, BBOX1, B9D1, CST3, ARHGAP26, FASN, TLE1, HMGB3, AKR1C2, TRAF4, LGR4, IDH2, IMPA2, GRIA1, CETN2, ITM2A, PSMD3, VPS13A, CYB561, SLC3A1, BRD3, COL6A3, NUP210, YPEL1,
ASCL1, RNASE2, COL18A1, PRPF4, TST, RAD23B, CIAPIN1, CRLF1, SLC25A6, COLEC12, PMPCA, CLCN4, DDHD2, COG7, EVL, TYMS, STK39, YBX3, SMCO4, IFITM2, DKK3
